Organism: Homo sapiens
Source: Enrichr library Sciplex Drug Perturbation Signatures 2025
Set type: genes differentially expressed after treatment with a drug or compound
Resource: https://jaspar.elixir.no/

Up-regulated or higher (500):
CMIP RPL38 PHF14 FRMD3 RPS15 TXNDC15 RPL23 CDKL5 TMSB10 SNX2 DCP1A PABPC1 CREB3L2 THOC2 AUTS2 HSPB1 TCTN3 CD38 RPS18 MLEC MTHFD1L SNX14 RPLP0 DHCR7 H1-10
HNRNPH1 HSPA5 PRKAG2 FBXL17 RPS24 PON3 EMC4 ITM2B RPS2 RPL27 IGSF11 MAPK6 ATAD1 CALR TEAD1 TASP1 CRIM1 LAPTM4B DHX57 STIP1 PPM1L MRPS34 COL5A2 KIAA1191 MYDGF
ZBTB38 SLC39A10 PCYOX1 PBX1 SMARCE1 PPIB AURKA GALNT15 TOP2A NR2F6 ARPC2 SSR2 PRSS23 PTPRF NDUFA10 CANT1 DNM3 RTN4RL2 TANC1 CTSD WNT7B USP9X CALM2 NFIA CCDC80
MUC13 CST3 DSCAML1 SNRPB BMPR1B TFDP2 ACTG1 CAMTA1 SLC35E3 PDLIM5 ESYT2 PRKD2 CDPF1 GPC6 KRT18 ABTB3 USP14 HNRNPUL1 RPS27A PDE7B CD44 ANK2 MTMR14 MPP2 EGFR
AKAP12 TMEM131 NCAPD2 FHIT VPS13B ITGB1 ANKH PRELID1 C1D COX6C ATP2B1 VDAC1 NSD1 MTDH GABRB3 MAML2 TFRC ABLIM1 ZFC3H1 BCAS3 ZRANB3 PPP1CC IL1R1 PDIA6 AHNAK
SAMD12 LMAN2 PPP1CB GAPDH KDELR2 PTMS CORO2A RPL37 HSPH1 ITFG1 CRADD COXFA4 FMN1 MSI2 INPP4B PDE10A PTMA PCDH9 SMG6 KDSR FNDC3A RPL19 PSMC4 PITPNC1 POTEF
AP1S3 SIPA1L1 FTL SRGAP1 TSR1 CLPTM1 PRKCSH FTH1 SRP72 RORA MCU SLC19A1 CALM1 SLC44A1 ARL15 XRCC5 SEC62 RPS9 GALNT1 SMYD3 SLK FZR1 NOVA1 TGFBI FAM117B
ANGPT1 EMP3 PARD3B IGFBP4 ZMAT4 PRNP BTRC RASAL2 SLTM ATP9A CAMK1D PERP EMC7 EIF4G1 RYK SLC44A5 GPHN FLNB PPM1H CNKSR3 MAML3 FBXL20 REV3L NEDD8 UBN2
PHLDB2 PHF3 FRMD5 CENPF ARHGAP15 IRF2BPL S100A6 RRM2B RPAP2 TPI1 TBC1D5 GMCL1 DSPP RPL18 KIF16B RBL2 IKBIP TAGLN2 RPL12 SLC1A5 DCAKD PDE4B TRAM1 LAMP2 PLD5
OAZ1 LIMA1 IMMP2L TMEM106B COX6A1 FGF13 CFDP1 MAP7 TNFAIP8 S100A10 PTTG1IP KYNU EGLN3 KRT4 NLGN4Y GNAQ PTPRA UBE4B ADAM10 ROBO1 PRRC2C EEF2 ADGRG6 TPM3 KIAA0319
CADM2 ERLIN2 TUBA1B TAF1 BABAM2 MBD5 PPM1G LIN28B SHANK2 GPX2 LCOR AEBP2 RPS21 BSG PSMD8 SLC2A13 ASCC1 LAPTM4A RALGAPA2 CADPS2 RPLP1 RRBP1 TK1 SH3KBP1 GMDS
PFN1 FASTKD1 HSP90AA1 CLU ITGA2 COPA TEX9 HIVEP3 AGR2 RPS5 CD320 ROCK2 DDRGK1 IRF2BP2 HSP90AB1 ABHD18 PPP3CA ARL6IP5 FER HIBADH CCNI IGF1R PAPPA EIF5AL1 MITF
LPGAT1 FBXL5 ANKRD11 APLP1 TNFRSF10A PARN RPS16 FDXR GHDC FLNA BRD10 P4HB TSLIG1 CXXC1 CNNM2 EMC3 RPGR VAC14 EML6 SLC27A4 PPP2R1B VOPP1 NRCAM TPD52L1 ARHGEF3
MON2 LIMCH1 VPS13C IGFBP3 MYO1B CHML UBE3D PSMA7 SCARB2 HIBCH CYFIP2 PTK2B KIF20B ATP8B1 EPB41L4A SKAP2 ELOB MEIS2 RPS6 CEMIP2 SEC13 DUSP16 DDB1 DNAH14 BBX
CKAP4 CD81 BTN3A3 TP63 MICAL2 CHORDC1 PRKN CATSPERB CTSA LBR DDOST RNF130 RPS29 HSD17B4 SYT1 VCL NAV2 DOCK5 CD164 PRPF40A PARD3 DOCK3 FAT1 KRT81 SLC39A6
DGAT1 THSD4 PTPRJ PANK1 CDK6 ANK3 TACR1 VEGFC RACK1 QARS1 PRKAR2A MARCKS HMGA1 FN1 ANKRD28 PTPRM AKR1C3 FAM174B SLC31A1 KDM2B IBTK SFRP1 GLIS3 VCAN PRELID2
GCNT3 HSPD1 CAV1 MYO1E BAX CEACAM6 IDH1 MDM2 KDELR1 KDM4C RALGAPA1 FAU DIAPH2 ASXL2 MGRN1 GRIN2B BRWD3 HSP90B1 PUM2 SGCD WDPCP RPL30 COX8A DTX2 SETD2
GOLGB1 CUX1 LTBP1 PTEN MAGI2 IDH3B HDAC8 TMCO1 ITPK1 LRMDA TMEM117 PYGB PGRMC2 YWHAB METTL15 HACD3 RPS19 PCCA LSG1 TM7SF3 SET RDX ACTN1 ACTN4 RAP1B
CAP1 HGSNAT SDF4 CCAR1 CHST11 KRT8 RPS27L IQGAP1 CLPTM1L ATP2B4 CSGALNACT1 TPRG1 ACAP2 TMBIM6 SPTBN1 TUFM SACS ZNF518A RPL37A PALLD IL6ST CXADR DDB2 NRIP1 MGST3
CACNA1D RPS3 PGRMC1 KIF1B ZNF33A TMTC2 ZMYND8 SDC1 SCAMP3 MARK3 NEB BCAP31 KIFC3 MTCL1 NCKAP5 TMEM156 RAD51B SIL1 SKIC3 AP2B1 STAT4 CHCHD10 CCT7 CAMKMT SSR1

Down-regulated or lower (499):
AAK1, AATF, ABCC1, ABCC2, ABCC3, ACACA, ACER3, ACLY, ACTR2, AGO3, AHI1, AIG1, AKAP10, AKAP13, AKAP8, AKR1B10, AKR1C1, AKR1C2, ALDH3A1, ALDH3B1, ANKFY1, ANKRD27, ANP32B, ANXA11, ANXA2,
AOPEP, AP1M2, APP, ARF4, ARFGEF1, ARHGAP12, ARHGAP17, ARHGAP26, ARHGAP35, ARHGAP5, ARHGEF2, ARHGEF28, ARID2, ARID4B, ASAP1, ASH1L, ASPH, ASPM, ASXL1, ATAD2, ATP1B1, ATP1B3, ATP2A2, ATXN2, AURKB,
AVEN, AVPI1, B4GALT1, BAIAP2L1, BASP1, BAZ1A, BAZ1B, BAZ2B, BCAS1, BCL2L1, BCL2L13, BCL9L, BICC1, BICD1, BIRC6, BLVRB, BRI3BP, BRIP1, BTBD7, CA12, CACNA2D1, CAMK2D, CAMK2N1, CBX5, CCDC57,
CCND3, CD151, CDC27, CDC42BPB, CDK5RAP2, CDR2, CENPP, CFH, CHD1L, CLIP2, CLTC, CMC2, CMSS1, CNOT6, CNTN1, CNTNAP3, CNTNAP3B, COA1, COG4, CORO1C, CP, CPEB2, CPLX2, CPSF6, CSE1L,
CTNNA1, CTPS2, CTTN, CUEDC1, CYBA, CYRIB, DCAF10, DCAF6, DENND1A, DENND5B, DGUOK, DIP2B, DIS3L2, DNAJA1, DNAJC22, DNM1, DOCK1, DOCK10, DPP8, DSTN, DUSP4, E2F3, EEF1D, EEIG1, EGLN1,
EHBP1, EIF1, EIF4A1, EIF4B, ELF2, EML4, ENOSF1, EPHX1, ERBIN, ERC2, ERRFI1, ESCO1, EXOC6, EZR, FADS2, FAF2, FAM107B, FAM13B, FAM222B, FANCA, FBXO42, FGA, FGD6, FNDC3B, FOSL1,
FOXJ3, FOXK2, FOXN2, GABPB2, GCLC, GCLM, GGNBP2, GIT2, GNB1, GOLPH3, GPATCH8, GPD2, GPR135, GRAMD1A, GSR, GTSE1, GULP1, HDAC1, HDAC2, HECW1, HIF1A, HIPK2, HLCS, HNF1A, HNRNPC,
HNRNPF, HNRNPL, HPCAL1, IFT88, IGBP1, IGF2BP3, INF2, INO80, IPO9, IRS2, JMJD1C, KANSL1, KATNBL1, KCMF1, KDM2A, KHDC4, KIAA1549, KLF7, KLHDC10, KLHL8, KRT7, LANCL1, LDHB, LIMS1, LMTK2,
LPP, LRP10, LRP8, LRPPRC, LRRFIP2, LRRK1, LSM14A, LUC7L3, LYRM4, MALT1, MAP3K14, MAP4, MAP4K3, MAST2, MAVS, MBNL1, MCM9, MED13, MED29, MEGF9, METTL16, MFHAS1, MGST1, MIDEAS, MKI67,
MKLN1, MLLT10, MLPH, MORF4L1, MPG, MRPS27, MRTFA, MRTFB, MTM1, MTUS1, MUC5B, MUSK, MYADM, MYO10, MYO18A, MYO19, MYO1D, MYO5C, N4BP2L2, NCEH1, NCOA3, NECTIN2, NEDD4, NEDD4L, NFAT5,
NFE2L2, NHSL1, NLK, NLN, NMT1, NOL10, NOP58, NOTCH3, NPAS2, NPC1, NQO1, NR3C1, NR4A2, NRAS, NRDC, NRF1, NRG1, NRP1, NSD2, NSMCE2, NT5C2, NUP210, NUP98, NVL, OLA1,
OPA3, OSBPL9, P4HA1, PACSIN2, PAFAH1B1, PAFAH1B2, PARP4, PATJ, PAWR, PCDHB16, PCED1B, PCGF6, PDE3A, PDE8A, PDIA4, PDS5A, PDSS2, PDXK, PDZD8, PFKFB3, PFKP, PHACTR4, PHF21A, PHGDH, PHKA2,
PHLPP1, PIAS1, PIK3CB, PILRB, PKM, PLA2G4A, PLAA, PLCB1, PLCB4, PLD3, PLEC, PLEKHA7, PLEKHH2, PLIN4, PLOD2, PM20D1, PMEPA1, PMM2, PON2, PPA2, PPP1R13B, PPP6R2, PPP6R3, PPRC1, PRKCA,
PROCR, PRPF3, PSMD14, PTBP3, PTGES2, PTGR1, PTK2, PTPN12, PTPN9, PTPRK, PUM1, QRICH1, R3HDM2, RAB10, RAB28, RABL6, RAD9A, RAI1, RAPGEF2, RAPH1, RASA2, RBFOX2, RBFOX3, RBM39, RBPMS,
RC3H1, RCOR1, RERE, RFX2, RHEB, RHOBTB1, RHPN2, RNASE12, RNASEH1, RNF19A, RNF213, RNF38, RPS6KA3, RPTOR, SCAF11, SCD, SCMH1, SEC11A, SEC23IP, SENP5, SEPTIN9, SERINC5, SERPINA2, SESTD1, SETBP1,
SETD5, SFXN5, SH2D4A, SH3D19, SHLD1, SIPA1L3, SKIL, SLC23A1, SLC25A2, SLC25A21, SLC25A43, SLC30A5, SLC35B4, SLC35F3, SLC38A2, SLC39A11, SLC3A2, SLC6A6, SLC7A11, SLC7A5, SMAD3, SMAD6, SMARCC1, SMC6, SMG1,
SMIM14, SMIM44, SMOX, SMURF2, SON, SOS2, SPATS2, SPECC1, SPIDR, SQSTM1, SREBF1, SREBF2, SREK1, SRPK1, SRPK2, SRSF11, SRSF4, SSH1, SSH2, STAT6, STIM1, SUPT6H, SVIL, SYNCRIP, SYNRG,
TAF15, TALDO1, TAOK1, TASOR, TBC1D8, TBCA, TBXAS1, TCF12, TCF25, TDG, TFCP2, TGIF1, THADA, THRB, TMEM120B, TMEM230, TMEM245, TMEM51, TMEM87A, TMOD3, TNPO1, TNRC18, TNS3, TOP3A, TOP6BL,
TPD52, TRA2A, TRAPPC9, TRIO, TRNP1, TRPM7, TTC28, TUBGCP5, TUG1, TULP4, TXNRD1, UBA2, UBAP2, UBE2E1, UBE2G1, UBE2H, UBE2K, UBE2O, UBL4A, UBR2, UBTF, UEVLD, UGDH, URI1, USP3,
USP32, USP34, VKORC1L1, VMP1, VPS35L, VPS53, VTI1A, WAC, WAPL, WDFY2, WDFY3, WDR20, WDR62, WSB1, WWP2, WWTR1, XBP1, YWHAG, ZBTB20, ZFAND3, ZMYM2, ZNF609, ZNF618, ZNF652

Gene list: A549 AMG-900 10UM 24H
